Organism: Homo sapiens
Source: Enrichr library LINCS L1000 Chem Pert
Set type: genes differentially expressed after treatment with a drug or compound
Resource: https://clue.io/

Up-regulated or higher (122):
ACSF2, ADAM12, ADAM23, ADAM28, ADD3, ADH5, ALDH3A2, ALG12, ALX3, AP2B1, AP3S2, APEH, APOE, ARHGAP25, ASPH, ASRGL1, ATRAID, BCAT2, BPIFA1, BTF3P11, C2CD5, CA4, CALY, CAV2, CCDC144A,
CCL25, CDC42, CDH3, CDHR1, CEACAM1, CEP97, CLASP2, CNTNAP2, CRY2, CTF1, CTRB2, CXCL2, CXCR4, DCAF10, DDX3X, DLAT, DLEC1, DPM3, DSC2, DYNLT3, EFNB2, EIF3D, ELP4, EPHA3, ERLIN1,
EVI5, FAM234B, FBXO9, FHL1, FOXC2, FRS2, GNAT3, GRID2, GSK3A, GTF3C2, GYS1, H3C8, HCK, HDAC6, HEG1, HFE, HOOK2, HSD17B11, IGF1R, IGFALS, IGFBP1, IGHM, IL16, IMPG1, INO80B,
ITGA2B, ITGA6, ITPK1, KCNMA1, KIAA0319, KPNA6, KRT4, MAP3K3, MAPRE3, MBNL1, MICU2, MIS18A, MISP, MLNR, NR0B1, NR0B2, NRG1, OSM, PCBD1, PGRMC1, PIK3R4, PLEKHH3, PLPBP, PLS1, PMM2,
POU4F2, PPP2R5D, PRPH, PSMA2, PTK2B, RBM15B, SEC61A2, SH3BP5, SLC27A3, SMC1A, SNCA, SNTB2, SYNGR3, TAF7L, TAX1BP1, TJAP1, UBL4A, USP29, XRCC4, YME1L1, ZCCHC24, ZNF329

Down-regulated or lower (133):
- TIPARP (TCDD inducible poly(ADP-ribose) polymerase)
- DCAF11 (DDB1 and CUL4 associated factor 11)
- DNAJC22 (DnaJ heat shock protein family (Hsp40) member C22)
- GADD45B (growth arrest and DNA damage inducible beta)
- CDKN2D (cyclin dependent kinase inhibitor 2D)
- MIR9-1HG (MIR9-1 host gene)
- DHRS2 (dehydrogenase/reductase 2)
- C11orf71 (chromosome 11 open reading frame 71)
- ESRRA (estrogen related receptor alpha)
- CD7 (CD7 molecule)
- H4C4 (H4 clustered histone 4)
- ZC3H7B (zinc finger CCCH-type containing 7B)
- STAMBP (STAM binding protein)
- EPS8L2 (EPS8 signaling adaptor L2)
- LDAH (lipid droplet associated hydrolase)
- HMGCS1 (3-hydroxy-3-methylglutaryl-CoA synthase 1)
- APRT (adenine phosphoribosyltransferase)
- CALU (calumenin)
- CHPF2 (chondroitin polymerizing factor 2)
- ARHGAP35 (Rho GTPase activating protein 35)
- ARFRP1 (ARF related protein 1)
- EIF2S2 (eukaryotic translation initiation factor 2 subunit beta)
- E2F4 (E2F transcription factor 4)
- DNAJC6 (DnaJ heat shock protein family (Hsp40) member C6)
- IKBKB (inhibitor of nuclear factor kappa B kinase subunit beta)
- PPP2R3C (protein phosphatase 2 regulatory subunit B''gamma)
- GRN (granulin precursor)
- CBFA2T2 (CBFA2/RUNX1 partner transcriptional co-repressor 2)
- CCDC59 (coiled-coil domain containing 59)
- BZW1 (basic leucine zipper and W2 domains 1)
- BLVRA (biliverdin reductase A)
- CTDSPL (CTD small phosphatase like)
- TLCD3A (TLC domain containing 3A)
- TSPAN3 (tetraspanin 3)
- APC (APC regulator of Wnt signaling pathway)
- ADCY2 (adenylate cyclase 2)
- APMAP (adipocyte plasma membrane associated protein)
- IER3IP1 (immediate early response 3 interacting protein 1)
- ARID5B (AT-rich interaction domain 5B)
- DPYD (dihydropyrimidine dehydrogenase)
- B4GALT7 (beta-1,4-galactosyltransferase 7)
- ACTL8 (actin like 8)
- CCNC (cyclin C)
- ITCH (itchy E3 ubiquitin protein ligase)
- CA12 (carbonic anhydrase 12)
- REX1BD (required for excision 1-B domain containing)
- HHEX (hematopoietically expressed homeobox)
- GMNN (geminin DNA replication inhibitor)
- AASS (aminoadipate-semialdehyde synthase)
- EPB41L2 (erythrocyte membrane protein band 4.1 like 2)
- AKT1 (AKT serine/threonine kinase 1)
- CIZ1 (CDKN1A interacting zinc finger protein 1)
- ERBIN (erbb2 interacting protein)
- BTD (biotinidase)
- CEP57 (centrosomal protein 57)
- XBP1 (X-box binding protein 1)
- BRAP (BRCA1 associated protein)
- CLPX (caseinolytic mitochondrial matrix peptidase chaperone subunit X)
- HLF (HLF transcription factor, PAR bZIP family member)
- CACNG4 (calcium voltage-gated channel auxiliary subunit gamma 4)
- OGFRL1 (opioid growth factor receptor like 1)
- PRCP (prolylcarboxypeptidase)
- NFATC4 (nuclear factor of activated T cells 4)
- NPR2 (natriuretic peptide receptor 2)
- CHML (CHM like Rab escort protein)
- OXCT1 (3-oxoacid CoA-transferase 1)
- BABAM2 (BRISC and BRCA1 A complex member 2)
- COCH (cochlin)
- SPDL1 (spindle apparatus coiled-coil protein 1)
- SLC30A10 (solute carrier family 30 member 10)
- SLC5A6 (solute carrier family 5 member 6)
- FNDC4 (fibronectin type III domain containing 4)
- CILP (cartilage intermediate layer protein)
- SLC2A6 (solute carrier family 2 member 6)
- EDDM3B (epididymal protein 3B)
- POU3F2 (POU class 3 homeobox 2)
- CTDSP1 (CTD small phosphatase 1)
- ABLIM1 (actin binding LIM protein 1)
- SPAG7 (sperm associated antigen 7)
- STIMATE (STIM activating enhancer)
- CLTA (clathrin light chain A)
- CD40 (CD40 molecule)
- FAIM (Fas apoptotic inhibitory molecule)
- DDAH1 (dimethylarginine dimethylaminohydrolase 1)
- EEF1D (eukaryotic translation elongation factor 1 delta)
- TMEM230 (transmembrane protein 230)
- CDC14A (cell division cycle 14A)
- NOX4 (NADPH oxidase 4)
- EIF3M (eukaryotic translation initiation factor 3 subunit M)
- GTF2H3 (general transcription factor IIH subunit 3)
- BAHD1 (bromo adjacent homology domain containing 1)
- AP3D1 (adaptor related protein complex 3 subunit delta 1)
- CATSPERG (catsper channel auxiliary subunit gamma)
- AKAP13 (A-kinase anchoring protein 13)
- AICDA (activation induced cytidine deaminase)
- CDK2 (cyclin dependent kinase 2)
- ATP1A1 (ATPase Na+/K+ transporting subunit alpha 1)
- RGS2 (regulator of G protein signaling 2)
- DLGAP1 (DLG associated protein 1)
- TMED10 (transmembrane p24 trafficking protein 10)
- ETV5 (ETS variant transcription factor 5)
- RNASEH2A (ribonuclease H2 subunit A)
- CYSLTR2 (cysteinyl leukotriene receptor 2)
- BCLAF1 (BCL2 associated transcription factor 1)
- NOTCH1 (notch receptor 1)
- EPPK1 (epiplakin 1)
- ACOX1 (acyl-CoA oxidase 1)
- BATF (basic leucine zipper ATF-like transcription factor)
- TWF2 (twinfilin actin binding protein 2)
- FGB (fibrinogen beta chain)
- DCK (deoxycytidine kinase)
- COLGALT2 (collagen beta(1-O)galactosyltransferase 2)
- CHD3 (chromodomain helicase DNA binding protein 3)
- CCDC25 (coiled-coil domain containing 25)
- CACNG5 (calcium voltage-gated channel auxiliary subunit gamma 5)
- DSG2 (desmoglein 2)
- ERAL1 (Era like 12S mitochondrial rRNA chaperone 1)
- ALG6 (ALG6 alpha-1,3-glucosyltransferase)
- POP4 (POP4 ribonuclease P/MRP subunit)
- ARHGEF17 (Rho guanine nucleotide exchange factor 17)
- PTGDR (prostaglandin D2 receptor)
- IDH3G (isocitrate dehydrogenase (NAD(+)) 3 non-catalytic subunit gamma)
- CEP135 (centrosomal protein 135)
- ADRB1 (adrenoceptor beta 1)
- BIRC2 (baculoviral IAP repeat containing 2)
- CXCR3 (C-X-C motif chemokine receptor 3)
- SLC38A6 (solute carrier family 38 member 6)
- SLC29A1 (solute carrier family 29 member 1 (Augustine blood group))
- KIAA0509
- DNAJC9 (DnaJ heat shock protein family (Hsp40) member C9)
- APC2 (APC regulator of Wnt signaling pathway 2)
- ATP2C1 (ATPase secretory pathway Ca2+ transporting 1)
- ACTL7B (actin like 7B)

Set: CPC001 HA1E 24H-cyclosporine-10.0
